CRCGN011_HEPG2_24H:P06
Homo sapiens, Harmonizome dataset Carcinogenome Chemical Perturbation Carcinogenicity Signatures

dehydroepiandrosterone 1.25 um perturbation at 24 h in HEPG2 (Carcinogenome)

Set type: small molecule perturbation
Association: gene-small molecule perturbation associations by differential expression of gene following small molecule perturbation
Measurement: gene expression by L1000 assay

Increased expression (35):
- INPP4B (inositol polyphosphate-4-phosphatase type II B)
- STIMATE (STIM activating enhancer)
- MINDY1 (MINDY lysine 48 deubiquitinase 1)
- GNAI1 (G protein subunit alpha i1)
- AMDHD2 (amidohydrolase domain containing 2)
- P4HTM (prolyl 4-hydroxylase, transmembrane)
- MSRA (methionine sulfoxide reductase A)
- PRKCQ (protein kinase C theta)
- ABHD6 (abhydrolase domain containing 6, acylglycerol lipase)
- MLLT11 (MLLT11 transcription factor 7 cofactor)
- EAPP (E2F associated phosphoprotein)
- SNAP25 (synaptosome associated protein 25)
- CXCR4 (C-X-C motif chemokine receptor 4)
- SIRT3 (sirtuin 3)
- NMU (neuromedin U)
- CHEK2 (checkpoint kinase 2)
- MEST (mesoderm specific transcript)
- BLMH (bleomycin hydrolase)
- NFATC4 (nuclear factor of activated T cells 4)
- CCNF (cyclin F)
- PRR15L (proline rich 15 like)
- SIGIRR (single Ig and TIR domain containing)
- VGLL4 (vestigial like family member 4)
- DYNC1LI1 (dynein cytoplasmic 1 light intermediate chain 1)
- ARMCX2 (armadillo repeat containing X-linked 2)
- PLSCR3 (phospholipid scramblase 3)
- SLC13A3 (solute carrier family 13 member 3)
- PARP2 (poly(ADP-ribose) polymerase 2)
- DEAF1 (DEAF1 transcription factor)
- RLBP1 (retinaldehyde binding protein 1)
- SS18L2 (SS18 like 2)
- RNF170 (ring finger protein 170)
- PIK3C2A (phosphatidylinositol-4-phosphate 3-kinase catalytic subunit type 2 alpha)
- CYCS (cytochrome c, somatic)
- CHN1 (chimerin 1)

Decreased expression (39):
PCNA, RPIA, IARS2, NR2F6, LDHD, DNAJA3, EIF5, SLC7A5, PKIG, GRWD1, PTPRK, MTA1, MAPK13, CMTR1, MVP, ATAD2B, MAP4K4, TMEM230, SNX5, ITPA, VTN, ZMIZ1, WASHC4, ADH1A, ITGB1BP1,
PEF1, STBD1, PANK2, SLC19A3, C5, HLA-DMA, ADIPOQ, PLIN1, ADA, FNDC3B, NXT1, TMEM208, SUPV3L1, ERAP2
